Prednisolone-184 mg/kg in Water-Rat-Heart-5d
Rattus norvegicus, Enrichr library DrugMatrix

Set type: genes differentially expressed in rat or human cells and tissues after a compound
Resource: https://ntp.niehs.nih.gov/drugmatrix/

Up-regulated or higher (257):
Abcc1, Abcc4, Abhd8, Abi1, Abtb2, Acsl1, Adamts1, Add3, Adipor2, Adora3, Ahdc1, Ak3, Akap4, Alpk3, Anp32a, Aoc3, Araf, Arhgef12, Asxl1, Atp1b1, Atp2b1, Baat, Bach1, Banf1, Bhlhe41,
Bmpr2, Brd2, Ca3, Cacna2d1, Camk2g, Capn15, Casq2, Cavin1, Cbx6, Ccdc86, Ccng1, Ccnt2, Cd36, Cdc42, Cdh13, Cdk19, Chd4, Chd7, Chst10, Cidea, Cisd2, Clcn1, Clic2, Clic5, Coq9,
Cpd, Cpne3, Creg1, Csde1, Cul5, Cxxc5, Daam1, Dapk1, Ddx24, Ddx6, Desi2, Dlc1, Dpf1, Dsp, Dusp2, Dusp7, Dyrk2, Efnb3, Efr3a, Egln1, Ehd4, Eif3a, Faap24, Fitm2, Flna,
Foxa3, Fyttd1, G0s2, Galnt2, Gapvd1, Gatad2a, Gatad2b, Gda, Ghdc, Gja1, Gldc, Glod5, Gnao1, Gpatch8, Gpr21, Gsta2, Hal, Hand1, Hccs, Hdac7, Hectd1, Hip1, Hipk2, Hmga2, Hrg,
Ibsp, Icam1, Il6st, Inhbe, Inpp4b, Ints13, Irf2bpl, Isg20l1, Ivns1abp, Jade1, Jun, Katnbl1, Kcna2, Kcnk3, Kcnt1, Khdc4, Klf4, Klf7, Klf9, Kmt2b, Kmt2e, Kmt5a, Larp1, Ldb3, Lman1,
Lmod2, LOC100125365, Lrp6, Maf, Mag, Map3k12, Mau2, Med1, Mef2a, Mfn2, Mgat3, Mmp2, Mpp1, Mrpl18, Mrpl43, Mrpl45, Mrps5, Msi2, Msl2, Mtdh, Mtmr9, Mxd4, Myadml2, Mylk3, Myo9b,
Mypn, Nedd4, Nf1, Nfib, Nlgn2, Nptxr, Nt5e, Obscn, Oxr1, Pabir1, Paics, Palm2akap2, Papola, Papss1, Pcmtd2, Pcsk7, Pcyt1a, Pde4b, Pdk4, Pecr, Penk, Pfkm, Pgap6, Phlda1, Pkd2,
Pklr, Pld2, Plpp3, PMF31, Pola2, Popdc2, Ppargc1a, Ppp1r18, Ppp3ca, Ppp4r3a, Prkaa2, Prkar2a, Ptgds, Pts, Pum1, Qki, Rab8b, Rabl6, Rai14, Rbm25l1, Rcor1, Rgs5, Rhoa, Rnf166, Rpp14,
Rrp7a, Rtn4, Rxrg, S100a4, S100b, Sars1, Sc5d, Scn4a, Scn7a, Secisbp2l, Serpini2, Sert1, Sertad2, Slc25a30, Slc25a4, Slc4a4, Slc6a18, Slc7a9, Slk, Smad5, Socs2, Son, Srrm1, Srrm2, Stat3,
Stt3b, Dst, Tacr1, Tcf4, Thada, Tnf, Tnrc6b, Tns1, Tob2, Top1, Tor1aip1, Trappc5, Tsc22d4, Tsn, Ttc28, Ttn, Txlnb, Txnip, Ube2b, Ube2j2, Usp2, Utp3, Vezf1, Vps51, Wbp1l,
Wdr37, Wipf1, Ybx1, Ybx3, Ythdf3, Zbtb7a, Zcchc7

Down-regulated or lower (343):
Acaa2, Acadl, Acadm, Acads, Acat1, Acta1, Acta2, Actn2, Adam15, Agrn, Akr1a1, Akr1b1, Akt1, Akt2, Alas1, Alas2, Aldh6a1, Amfr, Anapc5, Anp32e, Anxa5, Ap1s2, Ap2m1, Apoo, Arid2,
Arl2bp, Arl8b, Atp5f1a, Atp5f1c, Atp5f1d, Atp5mc1, Atp5mc3, Atp5mf, Atp5pb, Atp5po, Babam2, Bag3, Bcap31, Bckdhb, Bckdk, Bri3, Bsg, Btbd1, Btf3, C18h18orf32, Calm2, Calm3, Cav1, Cavin2, Cavin3,
Ccdc141, Ccdc80, Ccn2, Ccni, Cd74, Cdv3l1, Cfl1, Chchd3, Chmp5, Chpt1, Churc1, Cisd1, Ckm, Clu, Cnn3, Coa5, Col4a1, Col4a5, Col6a1, Col6a3, Cops9, Coq10a, Coq7, Cox14, Cox5a,
Cox6a2, Cox7a2l, Cox7b, Cox8b, Cpt1b, Crat, Cryab, Cs, Csrp3, Ctbp1, Cuta, Cxcl12, Cycs, Decr1, Degs1, Depp1, Dnaja2, Dnpep, Doc2g, Dpagt1, Dusp3, Dync1li2, Dynll1, Eef1g, Ehd2,
Eif4e, Eln, Emc2, Esd, Fabp4, Fam120a, Fbxw5, Fhl1, Fhl2, Fth1, Fundc1, Gbe1, Gnb1, Gpc1, Gpx3, Grpel1, Gspt1, Guk1, Habp4, Hadh, Hbs1l, Hcfc1r1, Hhatl, Hk1, Hmgn1,
Hnrnpk, Hopx, Hprt1, Hrc, Hsbp1, Hspa8, Hspb6, Hspb8, Hspe1, Htra1, Htra3, Igfbp5, Immt, Inpp5a, Itga7, Itm2c, Ivd, Kank1, Kat2b, Kgd4, Kiaa1191, Klhl41, Lamb1, Lamp1, Lamtor1,
Lamtor2, Laptm4b, Ldha, Ldhal1, Ldhb, Lmcd1, LOC100910973, LOC685548, LOC690109, Lrrfip2, Lsm5, Ltap1, Ltbp4, Luc7l2, Macrod1, Mavs, Mdh2, Mfge8, Mgp, Micos10, Mif, Mlip, Mmp14, Mmp15, Mpc1,
Mrfap1, Mrpl11, Mrpl17, Mrpl28, Mrps12, Mrps16, Mrps23, Mrps30, Mrps33, Mrps35, Mrps7, Mrps9, Mtch2, Mtx2, Myadm, Mybpc3, Myh9, Myl3, Nap1l4, Ndufa10l1, Ndufa3, Ndufa5, Ndufaf8, Ndufb10, Ndufb5,
Ndufb7, Ndufb8, Ndufs2, Ndufs6, Ndufs7, Ndufv2, Nek7, Nek9, Nid2, Nit2, Nme2, Nnt, Nrep, Ola1, Ostf1, Oxa1l, Pacc1, Pacsin2, Pcbp1, Pccb, Pcolce, Pgam1, Pgk1, Phb2, Phpt1,
Pitpnb, Pkig, Plcg1, Plec, Pln, Pmpca, Pole4, Ppa1, Ppp1cb, Ppp1r3c, Prdx1, Prkar1a, Prph, Psma5, Psmb3, Psmb4, Psmd12, Pxmp2, Rab11a, Rack1, Raly, Ran, Rangrf, Rbbp7, Rbm18,
Rbm39, Rcan2, Rnf10, Rpl10, Rpl10a, Rpl12, Rpl23, Rpl29, Rpl32, Rpl39, Rpl6, Rps10, Rps11, Rps15, Rps17, Rps19, Rps20, Rps3a, Rps6, Rps8, Rpsa, Rrad, Rraga, RT1-Da, Rtl8a,
S100a16, Samm50, Sccpdh, Scp2, Sdcbp, Sdf4, Sdhb, Selenof, Selenop, Selenow, Serf2, Sgcb, Sh3bgr, Shisa5, Slc12a7, Slc16a1, Slc25a3, Smap2, Smim7, Snrpb, Snw1, Snx3, Sod1, Sparc, Sparcl1,
Sptbn1, Stmn1, Sub1, Suclg1, Tagln2, Tbca, Tfrc, Tgm2, Timm10, Timm23, Timm8a1, Tmem126a, Tmem14c, Tmem38a, Tmem50a, Tmem65, Tnni3, Tpm1, Tppp3, Tpt1, Trim72, Tsc22d1, Tsen34, Tspan12, Tspan3,
Tubb4b, Txn1, Txndc12, Uba2, Ugp2, Uqcrc2, Uqcrh, Use1, Vdac2, Vdac3, Vegfb, Wdr1, Wdr13, Wsb2, Xirp1, Ywhah, Zfp36l1, Zfp638
